# PPARG

Organism: Homo sapiens
Source: Harmonizome dataset LINCS L1000 CMAP CRISPR Knockout Consensus Signatures
Set type: gene perturbation
Association: gene-gene associations by differential expression of gene A following perturbation of gene B
Measurement: gene expression by L1000 assay

peroxisome proliferator-activated receptor gamma. This gene encodes a member of the peroxisome proliferator-activated receptor (PPAR) subfamily of nuclear receptors. PPARs form heterodimers with retinoid X receptors (RXRs) and these heterodimers regulate transcription of various genes. Three subtypes of PPARs are known: PPAR-alpha, PPAR-delta, and PPAR-gamma. The protein encoded by this gene is PPAR-gamma and is a regulator of adipocyte differentiation. Additionally, PPAR-gamma has been implicated in the pathology of numerous diseases including obesity, diabetes, atherosclerosis and cancer. Alternatively spliced transcript variants that encode different isoforms have been described. [provided by RefSeq, Jul 2008] (NCBI Entrez Gene Database, 5468)

Increased expression (250):
IFIT1 IFI27 BAMBI MMP1 IFI44L IFI6 RPS4Y1 CCN2 MX1 ISG15 CADM1 BST2 CCNA2 GSTM3 GNAS IFITM1 HERC5 OAS1 IFIT3 KRT1 SIRT3 IFI44 TMSB15A CHAC1 CLIC5
SLC26A3 LY6E EIF1AY KDM5D ENPP1 FSTL1 NUSAP1 LAPTM4B PCOLCE MSX1 DMD CDH11 LAMP5 ZC3HAV1 IRF7 OAS2 HERC6 COL6A1 RNASE1 NEDD9 E2F2 RIGI ZMYND8 KLF6 CCNF
GPM6A COG2 CEL IFIT2 SERPINH1 COL2A1 GOLM1 TSPAN3 CD200 MAP2K6 OLFM1 VPS28 RSAD2 LEF1 SP110 ITM2C MYH10 SLIT2 COL9A3 LAMP3 SFTPA2 COL5A1 MUC16 PTPRZ1 IFITM2
AMIGO2 OXA1L BTG3 CD55 CXADR TNNC1 CSF2RB PPT1 PKIA DDX3Y DSG1 SELE ECI2 CCND1 TOX LRRN3 AXL COL5A2 OAS3 EGR3 WLS ATP6V1H PLLP XAF1 AP1S2
ATP9A COL11A1 TYMS TIMP2 YWHAB SNAP25 HSPA2 KIFAP3 CYP4B1 DLX5 FBXO2 SKIC8 ANOS1 PDGFC SFTPC FGFR1 MBOAT7 FZD6 CTSC MTR ERGIC3 GPM6B ATF3 RPN2 ASXL1
SPRY4 TPBG CLCA1 CAB39 AKAP7 HSP90AB1 HEATR1 S100A10 HCRT TUBB2B MARCKSL1 PAPSS2 MECOM CAPN3 RCN2 SNED1 LORICRIN PMEL ZBED1 ATP11B SALL2 FZD2 RGS1 RBBP4 STXBP6
CD99 LRP4 FILIP1L NR4A2 IGSF3 HSPA8 WWC3 ALPP EIF4G2 EZR SYBU JADE2 CD320 CAMK2N1 CD44 IFI35 EEF1D SLC2A3 AZIN1 ANO1 SYT1 GPSM2 VIM MAT2B DDX60
EIF3F TPP1 PON2 THY1 CPNE1 LRRC17 CSNK1E ADH5 MKNK1 BDH2 MEIS1 QPRT UFM1 PHF20 VPS72 OASL IFIH1 PEG10 SORBS3 COL3A1 F2RL1 ACD LPIN2 TIMM22 GLO1
ANKRD11 FBN2 C8orf33 FCGRT HSPD1 FOXO1 PXDN KIF2C MBNL2 KRT10 ID3 TCEA1 HEY1 GAS6 PLP1 MAGEA12 HTR2B MAGEA1 MAGED2 HOXB7 SRSF5 DIO2 ITM2A EDNRB GAPDH
LSM5 CX3CL1 TRIM21 MAB21L2 ANXA3 WASHC5 DKK1 CARMIL1 SPINK5 ZG16 HSP90AA1 SI MMP3 CDKN1B COL18A1 DAB2 NCOA2 DYNLL1 FBN1 TNNT1 SLC20A1 MDK ZFYVE26 DPP8 GPR161

Decreased expression (250):
LTF, S100P, TFF1, CYP1B1, CSTA, AKR1C3, KYNU, DNM1L, ACSL1, TARP, S100A8, AZGP1, MSMB, AKR1C2, TBC1D9, AKR1B10, PITX1, LYN, PRR7, AKR1C1, CHP1, S100A12, S100A9, GABRP, KRT15,
MS4A1, LCN2, GALNT7, MMP7, IPO13, PSCA, PCP4, CXCR4, KRT19, G6PD, GPX3, TPD52L1, GPX2, FABP4, ALDH3A1, CXCL12, TMEM158, GALNT14, CCL19, SFRP1, P2RX5, ANXA10, NQO1, EREG, CFB,
PDZK1IP1, PTPRK, CYBA, MAP7, PRKACB, ALDH1A3, OLFM4, TGFA, TCN1, FCN1, FXYD3, POU2AF1, GMDS, IRAK3, LYZ, KMO, RNASE2, SYPL1, CRISP3, RAD23B, HLA-DQA1, FHL1, CD36, SERPINA1, GCLC,
PTER, MPO, NOX4, F12, F3, KRAS, S100A14, CCL20, TSPYL5, CXCL9, CHST2, ITGAE, SYNM, CP, SERPINB5, ACP3, SLC2A5, VCAN, ENPEP, KLK6, BBOX1, VTCN1, TRIM29, SINHCAF, METRN,
PFKP, BLNK, CEACAM6, KCTD12, PLAAT4, PDSS1, AKAP12, ETS2, GARS1, GUCY1A1, PHLDA1, TBC1D8, GPRC5B, ADA, HSPA14, STEAP1, PITPNC1, LPAR6, SPINT2, EHF, NSDHL, KCNS3, SLC38A1, NPY1R, PIP,
FGR, JAG1, GNG11, GALNT1, PGD, AZU1, RIOK3, SERPINB2, PTK2B, COCH, ATG101, TDO2, CXCL5, RIPK4, ELANE, FOSL2, TXNDC9, TMT1A, TNFAIP8, CD79A, HOMER3, SSBP2, EFHD2, PYCR1, SLC1A1,
BIK, KRT7, ARL8B, TPD52L2, CXCL3, H2BC12, KRT23, IL7R, CRYAB, NKG7, ELF5, PLEK, UGT2B28, DMXL2, ZDHHC6, CHST15, SORBS2, PRUNE2, TLN1, NPDC1, SCN3A, CALB1, TMPRSS2, ADM, H1-0,
CYP24A1, MGAM, COPS7A, SRD5A1, SFI1, HHEX, PAX5, ODC1, KLK3, ME1, ALDH2, APMAP, P4HB, TRIM16, LEPR, DGKZ, POLR2I, ADH1B, RAB3B, ADGRE5, CEBPA, IDH2, CAPN1, SAP30, CRABP2,
STK26, PRMT1, CCL5, ALDOB, CLGN, FCRL2, CTSG, PYGB, CD52, SERPINA3, NHERF1, PPP1R3C, ADIPOQ, PART1, MNDA, PPARG, LGALS13, TNS1, GALNT3, PDE9A, ACTR3B, IRAG2, STC1, CHI3L1, CEBPG,
QPCT, NRN1, ALB, TOX3, LGALS2, FOXC1, UBP1, MRPS28, AGR2, ZNF91, ABHD6, SLC17A3, SVIL, AOX1, HP, RC3H2, SLC25A11, ADIRF, SLC24A3, SOD2, CD22, ANKRD27, RAP2A, FCGR2B, CYB5A

Link: https://ncbi.nlm.nih.gov/gene/5468
